Gene set: 9hr bromoethylamine
Species: Rattus norvegicus
Database: Enrichr library TG GATES 2020
Set type: genes differentially expressed in rat or human cells and tissues after a compound
Resource: https://toxico.nibiohn.go.jp/english/

Genes (694):
Aamp, Aass, Abca1, Abcb1a, Abcc2, Abhd15, Abhd2, Abhd5, Ablim1, Acaca, Acat2, Acer2, Ackr4, Acly, Aco2, Acot3, Acot4, Acsl3, Acsm3, Acss3, Actn1, Acyp1, Adamts7, Adamts9, Adar,
Adarb1, Adgrf5, Adh4, Adipor2, Adora1, Afg3l2, Agpat2, Agxt, Aig1, Akap1, Akr1b15, Alad, Alas1, Aldoa, Alg10, Alkbh7, Amacr, Amigo3, Angptl2, Angptl4, Anxa3, Ap1s2, Ap3m1, Ap3s1, Apaf1,
Aqp11, Por, Arl6ip1, Arrdc4, Ascc3, Asf1a, Asl, Aspa, Asph, Atad2, Atp11a, Atp11c, Atp1b1, Atp23, Atp8b1, B4galt5, Bcl6b, Bdh1, Bmf, Bmp6, Bola3, C20h6orf136, C5h1orf210, C5l1, C7h19orf25,
C8h15orf61, Ca2, Ca8, Carhsp1, Cav2, CBM2, Ccn2, Ccnd1, Ccnd2, Ccne2, Cdc37l1, Cdca7, Cdh2, Cdip1, Cdk2ap2, Cdkl4, Cdkn1a, Cemip, Cggbp1, Cgnl1, Cgref1, Chac2, Chchd7, Chd7, Chka,
Chlsn, Chmp1b, Ciao3, Cidea, Cimap1b, Cirbp, Cks1b, Cldn10, Cldn25, Cldn3, Colq, Cmip, Cmtm6, Cnksr3, Cnn3, Cnot6l, Coq8a, Coro1a, Cotl1, Cpn1, Cpt1a, Cpt2, Crat, Creg1, Creld2,
Csrp1, Cstf3, Ctc1, Ctps2, Ctsc, Ctsl, Cxcl1, Cxcl12, Cxhxorf38, Cyfip2, Cyp2j10, Cyp2j3, Cyp4a1, Cyp4a3, Cyp4b1, Cyp51, Cyp8b1, Dapk1, Dcaf13, Ddx17, Ddx39b, Ddx60, Deptor, Dgat1, Dglucy,
Dhcr7, Dhdds, Dhrs3, Dhrs7, Dhx30, Dhx32, Dipk1c, Dipk2a, Dixdc1, Dnaja3, Dnajb9, Dnajc7, Dpp6, Dpy19l3, Dpysl2, Dusp1, Dusp6, Eci1, Edem1, Ednrb, Efna5, Eif2b3, Eif4e3, Eif4ebp3, Elapor1,
Emc6, Enpp2, Entpd5, Eny2, Epb41, Epha2, Epha3, Eppk1, Erlin1, Erlin2, Ermp1, Esrra, Etfrf1, Ethe1, Eva1c, Exosc5, Extl1, Fabp12, Fabp7, Fads1, Fads2, Fam117a, Fam13a, Fam149a, Fam89a,
Faxdc2, Fbxl17l1, Fbxo33, Fbxo5, Fcmr, Fdft1, Fdps, Fgf21, Fgfr2, Fgr, Fkbp5, Flad1, Fmc1, Fmo2, Fmo3, Fndc3a, Fnip2, Foxred1, Fxyd1, Fyn, Fzd1, Fzd4, G0s2, Gadd45a, Gas6,
Gatad2a, Gbp2, Gbp7, Gck, Gclc, Gclm, Gfra3, Ghitm, Glcci1, Glt8d1, Glyat, Gmcl1, Gmfb, Gmppb, Gna14, Gnat1, Gnb5, Gnmt, Gnpnat1, Golim4, Golm1, Golph3l, Golt1a, Got1, Gpd1l,
Gprc5c, Gpt, Grtp1, Gsap, Gstm4, Gstp1, Gucd1, Gucy1b2, Hamp, Hao2, Haus6, Hccs, Hdac2, Hdhd3, Heca, Helz2, Herc3, Hes6, Hey1, Higd1a, Hltf, Hmgcs1, Hmox1, Hnf1a, Hnrnpdl,
Hnrnpm, Hpgds, Hsd17b2, Hsd17b6, Hspa5, Htatip2, Hyal3, Hyou1, Idh3a, Idh3g, Idi1, Ier3, Ifgga2l1, Ifi44, Ifnar2, Igfals, Igip, Igsf11, Igtp, Il1r1, Inhbe, Insig1, Insig2, Iqgap1, Irak1bp1,
Irak3, Irf6, IRGM1, Irgm2, Islr, Itga6, Itgal, Itpr1, Jak2, Jpt2, Jun, Junb, Elk3, Kcnj15, Kctd5, Kdsr, Kgd4, Kiaa1671, Kif21a, Kifc2, Klc4, Klf10, Klf11, Klf12, Klhl24,
Klkb1, Kmo, Lap3, Large1, Lasp1, Lclat1, Lcp1, Lenep, Lepr, Lgals9, Lgalsl, Lig3, Lims1, Lims2, Lin7a, LOC100909491, LOC100910973, LOC100912041, LOC102546432, LOC102546992, LOC102550824, LOC500013, LOC501038, Lpgat1, Lrat,
Lrrfip1, Lrrn4, Lsp1, Lss, Ltbp1, Ltv1, Ly86, Lyz2, Mafk, Magi3, Man1a2, Manf, Map3k12, Marcks, Mbnl2, Mbnl3, Mbp, MCHM2, Mcm4, Mcm6, Mcrip2, Mdh1, Me1, Mff, Mgp,
Mia3, Miga2, Mknk1, Mllt3, Mlxipl, Mlycd, Mms22l, Mrm3, Mrpl12, Mrpl47, Mrps2, Mrps35, Ms4a6a, Msmo1, Mt2, Mtch2, Mtf1, Mtmr7, Mtpn, Mtx3, Mvd, Mx1, Mx2, Myo1b, Myo5b,
Naa20, Nadk2, Nans, Nap1l1, Nat8, Nat8f4, Nat8f5, Nceh1, Ndst1, Ndufa5, Ndufaf4, Nectin2, Nectin3, Nfib, Nfkbiz, Nifk, Nmrk1, Nnmt, Noct, Nolc1, Nox4, Nqo1, Nr0b2, Nr1d2, Nr1i2,
Nrbp2, Nrep, Nsd3, Nsdhl, Ntng1, Nudt15, Nupr1, Nxt2, Oaf, Odad4, Omd, Osbpl3, P2ry1, Pabpc1l2a, Pak1ip1, Pald1, Pals2, Parl, Parp14, Pcsk9, Pdcd4, Pde4b, Pdia4, Pdlim1, Pdlim2,
Pdrg1, Pelo, Per2, Pex11a, Pex16, Pex3, Phf7, Phtf1, Pigy, Pla2g12a, Pla2g4a, Plcxd2, Plek, Plekha6, Plekhb1, Plekhf1, Plin2, Plin5, Plpbp, Pls1, Plxnb2, Plxnc1, Pmepa1, Pmm1, Pnkd,
Pnpla3, Podxl, Podxl2, Polrmt, Poteml2, Ppcs, Ppfibp2, Ppif, Ppm1k, Ppm1l, Pptc7, Prelid2, Prelid3b, Prkcb, Prmt3, Prodh1, Proser2, PRSS43, Prune2, Prxl2b, Prxl2c, Psip1, Psmd9, Pstk, Ptgs1,
Ptprc, Ptprf, Pxdn, Pxylp1, Qrsl1, Rab17, Rab30, Rab33b, Rab40b, Rabgap1l, Rac2, Ralgps2, Ranbp10, Rangrf, Rarres1, Rbm48, Rbmxl1, Rbp7, Reps2, Retreg1, Rfc3, RGD1559600, Rgs4, Rhbdf1, Rhobtb1,
Rhof, Rimkla, Rnf128, Rnf141, Rnf151, Rnf170, Rnf6, Rnf8, Rngtt, Rpn1, Rps24, Rsad2, Rtp4, Sardh, Scap, Scly, Sdf2l1, Sds, Sec23b, Sema6a, Serp1, Serpina7, Serpinh1, Sert1, Sesn2,
Sgcb, Sgf29, Sgk1, Sh2d4a, Sh3d19, Sh3gl3, Shank2, Shld2, Sik1, Skil, Slc13a4, Slc13a5, Slc16a10, Slc16a12, Slc16a6, Slc17a2, Slc19a2, Slc22a23, Slc22a30, Slc22a5, Slc25a15, Slc25a24, Slc25a32, Slc34a2, Slc35d2,
Ca1, Slc41a3, Slc43a1, Slc46a1, Slc49a4, Slc8a1, Slc9a6, Smc2, Smim20, Smim26, Socs3, Sox4, Spidr, Spon2, Spsb1, Sqle, Srxn1, St3gal6, St6galnac4, Stac3, Stard13, Stard4, Stat3, Stbd1, Stim2,
Stk10, Stk24, Stt3a, Sult1a1, Sult1b1, Sult1c2a, Sult1c3, Sumo3, Supt20h, Syne1, Sys1, Tbc1d14, Tbkbp1, Tbl1x, Tbrg4, Tc2n, Tcea3, Tcf19, TCPM1, Tent5a, Tgm2, Them4, Them7, Thnsl1, Thoc5,
Timm10, Timm17a, Timm21, Timm8a1, Timm9, Tinagl1, Tle1, Tlk1, Tmcc3, Tmed3, Tmem120a, Tmem14c, Tmem150c, Tmem161b, Tmem38b, Tmem41a, Tmem47, Tmem86a, Tmpo, Tnfaip1, Tnfaip8l1, Tom1l2, Tom1l3, Tomm20, Tomm5,
Tp53i13, Tpst1, TRBV29, Trub1, Tspan13, Tstd3, Ttc3, Tubgcp3, Tut4, Txnip, Txnrd1, Uba5, Uba6, Ubac1, Ube2g2, Ugdh, Ugp2, Ugt2b34, Ulk2, Uqcc4, Usp1, Vars2, Veph1, Wasl, Wdpcp,
Xbp1, Xiap, Xk, Yeats4, Zbtb48, Zdhhc23, Zeb2, Zfp260, Zfp367, Zfp420, Zfp652, Zfp704, ZFP750, Zfp780b, Zfp800, Zfpm1, Znrf1, Znrf2, Zswim7
